# 4d carbamazepine

Organism: Rattus norvegicus
Source: Enrichr library TG GATES 2020
Set type: genes differentially expressed in rat or human cells and tissues after a compound
Resource: https://toxico.nibiohn.go.jp/english/

Genes (231):
Abcc3, Abcc8, Acacb, Acad9, Dap, Acmsd, Aco1, Acot3, Adora2b, Adss1, Aif1, Akr1b7, Akr7a3, Aldh1a1, Aldh1a7, Anxa7, Aox1, Ap1s2, Apoa4, App, Aqp7, Por, Arhgef28, Arpp19, Asb5,
Tat, Atp5if1, Atxn1l, Bkgd, Bmf, Btg2, Ca2, Ca3, Ccl5, Ccne2, Cd14, Cd53, Cd68, Cd74, Cdc50b, Cdca7, Cdkl4, Cdt1, Cebpz, Cenpq, Chmp4c, Cldn25, Clec4a3, Col1a2, Col3a1,
Col5a2, Col6a1, Crem, Crot, Cry1, Crybg2, Csad, Csf1r, Csrp1, Cxcl13, Cyfip2, Cyp1a2, Cyp2d4, Cyp3a23-3a1, Cyp4v3, Cyp7a1, Dact2, Dcn, Decr1, Dram1, Dscc1, Dusp1, Eci1, Efna1, Elovl2,
Ephx1, Ephx2, Fabp2, Fam117b, Fam89a, Fcer1g, Fgl2, Fkbp11, Fmo1, Fyb1, Gclc, Gclm, Gins1, Gnat3, Got1, Gpld1, Gprasp3, Gsr, Gsta3, Gsta4, Gstm3, Gstm4, Gstt3, Gys2, H1f0,
H6pd, Hao2, Hebp2, Helz2, Hibch, Hsd17b2, IFI211, Igfals, Il7r, Inhba, Irs2, Isyna1, Itga7, Kif11, Lcp1, Ldaf1, Ldhd, Lgsn, LOC100910973, LOC100912622, LOC102546766, LOC684841, Lox, Lyst, Mafb,
Mcm4, Mcm6, Me1, Mgp, Mgst2, Mmgt1, Mmp2, Mnd1, Mup4l1, Napsa, Nat8, Neu2, Nox4, Nqo1, Nr1d1, Nr1d2, Nr3c1, Nrbp2, Nrep, Olr59, Onecut2, Pak1ip1, Pamr1, Papss2, Paqr9,
Parp1, Pbk, Pced1b, Pcf11, Pclaf, Pdcl3, Pdgfrb, Pdzph1, Pdzrn3, Phlda3, Pik3c2g, Pik3r1, Pla2g4a, Plin2, Rpa2, Ppm1l, Ppp1r10, Ppp1r3b, Ppp2r1b, Prkab1, Prnp, Psma7, Pter, Ptgr1, Ptprc,
R3hdm2, Rab30, Rb1, RBM12B1, Rcan1, Reck, Retsat, Rexo4, Rfc2, Ripk2, Rsbn1, RT1-Da, S100a6, S1pr1, Scd, Scrn1, Sds, Serpinb1a, Sez6, Sgk1, Sgpl1, Sik2, Slc13a4, Slc1a2, Slc22a30,
Slc22a8, Slc25a25, Slc38a3, Ca1, Slc6a6, Slc8a1, Slco1a4, Slco1a6, Slfn5, Spink1, Stac3, Stbd1, Sult1c2a, Syf2, Tceal9, Tk1, Tkt, Trak1, Trib1, Tsx, Ugt2a1, Ugt2b1, Ugt2b34, Ugt2b34l1, Uhrf1,
Vav2, Vnn1, Zdhhc2, Zfp367, Zfp609, Zwint
